Set: AA-87-MP18_1uM
Species: Homo sapiens
Database: Harmonizome dataset NIBR DRUG-seq U2OS MoA Box Gene Expression Profiles
Description: Dose=1uM, N-(2-Chloro-4-(7-chloro-1-propyl-1H-benzo[d]imidazol-2-yl)phenyl)-6-methylpyridin-3-amine, mglu5 Receptor (mgluR5) Ligands targeting GRM5 (Novartis, 25102171)
Link: https://pubchem.ncbi.nlm.nih.gov/compound/25102171
Set type: drug perturbation
Association: gene-drug perturbation associations by differential expression of gene following drug perturbation
Measurement: gene expression by RNA-seq

Increased expression (1):
RPL28
